Organism: Homo sapiens
Source: Enrichr library Gene Perturbations from GEO
Set type: genes differentially expressed after knockdown, knockout, mutation or overexpression of the named gene
Resource: http://www.ncbi.nlm.nih.gov/geo/

Up-regulated or higher (333):
A1BG-AS1, ABCA6, ABCG2, ACAT2, ACSL3, ACSS2, ADAMTS16-DT, ADGRD2, AHSA2P, AIM2, ALDOAP2, ANKRD31, ANKRD36B, APOA4, ARID3B, ARL13B, ASAP1-IT2, ASIC3, ASPM, ASZ1, ATAD3C, ATPSCKMT, ATR, BTAF1, C11orf65,
C17orf75, C1orf74, C1QTNF12, C6orf141, CCDC106, CCDC144BP, CCDC78, CCL27, CCNYL1, CCR3, CCZ1B, CDCA7, CDH5, CDRT15L2, CENATAC, CGREF1, CHAC2, CHUK, CLDN5, CLEC1B, CMSS1, COL16A1, COL19A1, COL5A2, COX17,
COX20, CPLX1, CRY1, CTPS1, CYB5B, CYP4F11, DGCR11, DGKI, DLEU2, DMRTA1, DNAJB8-AS1, DNM1P35, DONSON, DPH7, DSPP, DUSP6, ELANE, ELMO1, ENC1, EOGT, EVPL, EXOC3-AS1, FABP4, FABP5, FAM133B,
FAM3C, FAR2, FASN, FASTKD1, FDFT1, FDPS, FFAR4, FGFBP1, FLJ36848, FLJ45482, FRG1BP, FSCB, GABBR2, GAPDHP62, GDA, GJB2, GLMN, GLRX2, GMFG, GNL2, GPAT3, GPCPD1, GPR171, GRIPAP1, GTF2H2,
GTF2H2B, H4C13, HAMP, HAND2, HEATR3, HHCM, HMGCR, HNRNPU, HSD17B2, HSPB9, HSPBAP1, INSIG1, IQCF5, IVNS1ABP, JAML, JPX, JSRP1, KCNH8, KIAA0485, KIAA1614, KIF21A, KIF26A, KRT80, LELP1, LHFPL3,
LIF, LINC00290, LINC00311, LINC00566, LINC00597, LINC01082, LINC01123, LINC01600, LINC02905, LIPG, LMNB2, LMX1A, LOC100128868, LOC100129406, LOC100131541, LOC100132319, LOC100132352, LOC100133660, LOC100134445, LOC100272216, LOC100287005, LOC100287024, LOC100288590, LOC100505685, LOC100505729,
LOC100506030, LOC100506348, LOC100506501, LOC100506661, LOC100506831, LOC100507153, LOC100507384, LOC100507603, LOC100509558, LOC100510377, LOC101927081, LOC101927735, LOC101928324, LOC101929312, LOC145474, LOC149401, LOC220729, LOC284513, LOC284600, LOC284669, LOC401176, LOC441259, LOC644656, LOC646903, LOC648556,
LOC728061, LOC728073, LOC729083, LOXL1, LRP8, LSS, LTV1, LYAR, MALAT1, MAMDC2, MAP4K2, MBNL1-AS1, MCM6, METTL3, MGC12488, MICAL2, MIDEAS, MIR4296, MMP1, MMP10, MMP13, MOCOS, MORN5, MPHOSPH6, MRPL39,
MSANTD2, MSMO1, MTCP1, MTERF3, MTFP1, MYOM1, NBPF1, NDUFAF2, NKX6-1, NME1, NOP2, NPIPB3, NPIPB5, NT5E, NUP58, ORMDL2, OTOS, OTUD6B, PA2G4P4, PADI3, PAK1IP1, PAN3-AS1, PCSK9, PFAS, PHF5A,
PHLDA1, PIGW, PIK3IP1-DT, PINX1, PIWIL1, PLAT, PMS2P9, PNISR, PNP, POGLUT3, POTED, POU3F4, PP12613, PPRC1, PRAC1, PRKRA, PRMT6, PRORSD1P, PROX1-AS1, PRPF38B, PSMB7, PTPN13, PTS, PYDC1, QPCTL,
RASGRP1, RBIS, RGPD2, RNPC3, RPEL1, RTKN2, RUSC1-AS1, SACS, SCAF4, SDR16C5, SERF2, SGO2, SHISA2, SI, SLAIN1, SLC19A4P, SLC1A6, SLC20A1, SLC27A2, SLC27A6, SLC2A6, SLC7A11, SLX4IP, SNHG3, SNRPA1,
SOX7, SOX9, SPACA6, SPAG1, SPATA31G1, SPINK5, SPMIP10, SQLE, SRM, STAM-DT, STK24-AS1, STX18-AS1, SULF2, SUSD5, SUV39H2, TACC3, TAF1A, TAPT1-AS1, TARBP1, THAP5, THOC1, TIGAR, TIPIN, TLCD3A, TMEM138,
TMEM156, TMEM267, TMEM268, TMEM47, TOMM40, TPRG1, TRMT13, TRMT6, TRNT1, TSLIG3A, TSTD1, TTC13, TXNDC9, UBXN8, VHRT, VRK1, WDR75, WNT8B, XRCC2, YEATS4, ZCCHC7, ZFP3, ZNF223, ZNF23, ZNF239,
ZNF326, ZNF366, ZNF462, ZNF513, ZNF529-AS1, ZNF826P, ZNF883, ZUP1

Down-regulated or lower (267):
FLJ32154, ART5, LOC100128909, SPMIP8, ACTN3, TAS2R39, PDZRN4, ROBO1, AOC1, LAG3, ERBB2, DCP1B, CD72, SLC22A14, HMHB1, MARF1, CCDC68, ARL15, LOC101927379, PCDH19, IGSF21, TMEM220, C4BPA, SPATA41, LSMEM2,
SERTM1, LOC100507277, CHMP4B, P2RX7, GGTLC1, CSAG3, PPM1K, SNCG, UPK1A, EPHX4, OR51A1P, LOC643549, ZNF295-AS1, CRYAB, ARHGAP15, IFI44L, TRIM49, SHISA6, LOC100505570, ITLN1, SPATA4, LOC101928940, ARSG, MUC15, LOC100507123,
CYP51A1-AS1, RHOXF1, NECTIN3, MAP2, PTGER4, KCNN2, TMEM255A, LOC401317, RAB5C, FRMPD2B, H2BC8, GAA, SSU72L3, LOC101927040, FOXO6, EEF2, ZNF480, NAP1L3, CACNG1, LOC100287689, MEP1A, CTSS, C3orf18, CFD, LOC100507468,
PARP15, PLSCR4, LOC100128727, LINC01114, LOC100287808, CLCA4, TMT1A, DSG4, PCDHB2, CCNP, RIIAD1, GIMAP2, HCK, PNRC1, PSKH1, CXCR1, CTHRC1, GZMA, NPY4R, CX3CR1, ABCC2, C22orf23, TTTY15, LOC401324, PSG7,
SPINK2, LOC100510009, BST1, TBC1D27P, LOC100505501, WFDC21P, H19, LURAP1L, HAPLN3, OLFML3, PDE8B, SLN, LOC101927769, BBOX1, TNFSF10, PDZK1, SULT2B1, PDYN, AIFM3, CHST7, ZSWIM5, OR14J1, SCGB1D1, PRLHR, PCDHB14,
C1RL, PCDHB10, BRME1, AVPR1B, LINC01214, PSORS1C2, LOC221814, TTTY11, LRRC63, DAPK2, SLC7A3, BAGE4, MYCL, B3GALT5, LOC100996385, F13A1, SCNN1G, LOC100133089, DKFZP434J0226, OR51J1, EPS8, SPOCK1, GGT6, SLC25A21, RBM34,
LOC100507596, FGF13, C1orf87, F9, CDH16, AOC2, PRMT5-AS1, GKN1, FXYD4, MUC3A, PPP1R14A, SLC16A2, RIPK3, HPGD, ID1, LOC101928909, DPP10-AS1, LOC101929586, LINC00317, LOC101926944, KLHL11, FRAS1, MMP14, PRELID3A, OR8B8,
LGI3, LOC100510640, PPP1R1B, RAPGEF4, TNFRSF8, MAST1, HHATL, SLC26A8, LINC00525, FSD1, PGBDF, AQP5, LINC01289, LINC00842, PIK3C2G, CEBPZOS, IGHD, MAN1A1, YBX2, LINC00309, HERC5, GAB4, SPATA17, KRT82, IL12A-AS1,
LOC100129455, TMC4, DCAF12L1, NEUROD6, LINC01590, LOC100507224, ABI3, VTCN1, EDA2R, SCAMPER, SCNN1B, IL33, LOC100129617, CRISP3, LOC101929897, MIR4500HG, GTF2I, ID2, NDRG1, BOLL, EPB41L4A-AS1, PCDHB7, C1orf220, HES7, ADGRD1,
P2RY4, ATL1, LOC101929284, ST3GAL4, PCP4L1, ARPIN, CLDN8, C1R, TRIM22, LINC03124, PODXL2, SNORD123, LAMB3, SELENOP, PSAP, ID4, DAND5, DHRS2, POFUT4, SLC5A5, SLC67A1-AS, LIPE, H1-0, FOS, EDN2,
PZP, BFSP2, LBH, SPMIP3, OR1D5, PNPLA7, CXorf58, LOC283737, A1CF, BTBD2, ERP27, PCDHGA9, DNAJB8, TAC3, CST7, XK, LOC100505697

Set: FGFR3 KD human GSE41035 sample 104
Study: GSE41035
